# SALL4 (DataSet_01_98)

Organism: Homo sapiens
Source: KnockTF
Method: differential expression after knockdown or knockout of a transcription factor or cofactor; direction is not given

Most changed genes, in the source's order (500):
PLAC8L1, SNORD53, PRRX1, B3GALT1, SNORD15A, RPL31, SNORA61, GCG, SCARNA10, CFH, SNORD12C, NEMP2, ERI2, RERGL, SCG3, TMBIM1, FAM133A, SDCBP, TAS2R40, CDH12, PRPF38A, SNORD63, SNORA40, MTBP, GPX8,
SLC16A6, SNORD49A, SNORA6, DIAPH3, LIFR, ETFRF1, TTC39B, LYRM7, IL18, WDR47, SPA17, SNORA7B, NPC2, MSH5, LZIC, TCP11L2, RAB5B, CD164, CNPY1, RNF38, IFIT3, GTF2B, ASB5, PCDH9, SNORD54,
LRRK2, FLJ37201, SNORD45B, EXTL2, SALL4, GRIA4, TMCO1, SNORA27, ZSWIM2, PPT1, TIMP1, HS6ST2, RUVBL1, SNORD26, SLAIN1, RAB11FIP4, ARID5B, PSEN1, AKAP5, ANO5, MAPK10, CCND2, IFI30, ZNF280A, SNORA74A,
UBE2J1, MIRLET7G, FDXACB1, SETDB2, DCN, SNORD47, AKR1E2, MYBL1, NENF, HAUS1, STX4, ERO1A, ARHGEF5, C8orf44, NMI, ABRAXAS1, C5, NOMO2, NMNAT1, SNORD42A, ACSM2B, POGLUT1, AAGAB, P4HA1, ENOX2,
DDIT4, CADM2, PRKCB, TAPBP, OSGEPL1, MFSD6, RPL34, SEPTIN3, EEIG2, RPL32, NEU1, SH3D19, SNORA33, SLC16A9, PIK3C2G, SNRPA1, ZNF43, SMC1B, MIR222, HIKESHI, LINC01551, TP53INP1, HMGN2, KRCC1, KCND2,
SNORA65, GSTA4, MRPL24, SLC25A21, ODF2L, INVS, SLC30A7, EPHX2, ZC3H12C, RUMY2, CILK1, AHNAK2, SNORD75, FBXO33, ITGA2, PIR, WARS1, RABL3, RPL22, ACSL1, SNORD37, SKAP2, ANO6, C20orf96, RASGRP1,
EFNA4, DPY30, LYRM1, H3-3B, KIFAP3, TMEM45A, NOB1, HLA-F, MIR520B, SNORD58A, MTRF1, THOC5, NUDT17, ANTXR1, MTHFSD, H3-5, HIPK3, GNPDA1, MTFR1, SLC44A1, ATP6V0A2, ARL8A, IRF1, ZNF443, SENP7,
TBC1D19, KLHDC1, CHORDC1, ELF4, SNORD4A, HSD17B7P2, GSPT2, BRCA1, CCDC88C, THSD1, FBRS, XRCC4, FBXO43, TAS2R39, TPTE, SIGLEC5, FHL1, TMEM53, SLC49A4, PRKCD, POM121C, ADAM19, ACTA2, ADAT1, PABPC4,
ATP6V1E2, TYW1B, IER3, XRRA1, NAB1, B4GALT6, TDP1, MGAT4A, MEF2C, C1QTNF9B, MEGF9, ORC5, PHF20, CLSTN3, CLMN, SLC17A5, HBS1L, CCDC102B, GABRG1, CYRIB, EXOC5, COL21A1, VPS37A, LY75-CD302, DHRS2,
SCRN3, FAF2, BTBD9, RPPH1, DEPDC1, HOXA5, SNORA30, ARL6IP5, HLA-C, RBMS1, SKP1, KATNAL1, NUDT7, OGFRL1, APIP, KRT23, NUDT6, CLOCK, THBS3, HOXC9, CFDP1, SESN1, ACYP1, RDH10, ATG4C,
EMP3, ZSCAN5B, RPL23, PRKCH, CD63, DGCR11, DCAF17, BLOC1S2, SNORA14B, C14orf39, KIR2DL4, PXDN, TMEM168, CCDC81, IFTAP, UBE2MP1, ANKRD13C-DT, FUT9, TRIM64B, DCTN4, PCDH7, TCAF1, CTSK, POP5, MMP1,
TCF19, REEP1, BRCA2, TIGD2, MIRLET7E, BIRC3, UTP6, DNA2, GRIK1, ID3, SNORD52, EIF1B, VKORC1, ZNF354B, PIBF1, HGF, C12orf60, FSAF1, TLCD5, COMMD8, CUBN, ANKRD31, SNORD46, TMEM179B, PDLIM1,
LPAR3, LDB2, PAN2, MAL, EPYC, ZFAND2A, SNORA1, SNORD60, MAP3K20, HSBP1, SNORA19, DENND10, NAALADL2, EDC3, MOCS2, ADM, ABCB6, RRP15, AGFG1, NUDT15, ANKRD42, RPL28, NEFM, CYP4F12, HLA-A,
DUSP22, CSMD3, ZNF345, BABAM2, CASP6, SDHAP2, DNAI7, LINS1, TMEM50B, STAMBPL1, SLC40A1, SNORD102, HAS2, SLC16A2, H3C7, NTS, SGO1, INE1, LDAH, GCA, PTN, SLC27A2, TMEM17, SDHAF3, OXCT1,
ACTR3C, ARID1B, ZNF30, HPF1, SH3YL1, IRAK4, DENR, ERRFI1, ATR, SNORD27, FERMT2, GYG2, C15orf40, SFXN4, ARHGAP42, DEPDC1B, NUF2, RPRD1A, SPC25, WDR82, PSMA8, LOC100130691, PTPRJ, KCTD18, CDC6,
ZNF461, TGFB2, HERPUD2, ERLIN2, ANKRD30A, NSD2, SERINC1, MYO5C, PBX1, ERCC4, PRRT2, RSRC1, MED11, RIDA, H1-0, PALM3, PDIK1L, CREB3, DPP4, SAT2, ZNF583, DIXDC1, AQP7, FRRS1, XPC,
SNORA29, TMEM43, MRPL37, RPS6KB2, H4C9, CES1, SNORD24, CLIP4, PLCB4, RUFY2, THAP1, PDGFD, PKMYT1, HMBOX1, SNORD44, HLA-J, ALDH9A1, ATPAF1, NT5DC3, IQCK, HSD17B14, BTLA, ZNF385D, LOC375196, GPR155,
TSLIG3A, LOC652276, MIR21, SLC30A4, HMCN1, SNORD25, TFPI2, FIRRM, GOLIM4, TIMP2, NIPAL2, TFB1M, TRNAU1AP, ATP10D, HEBP1, GUK1, SNX17, FLJ42627, TMEM229A, REPS1, PPP1CC, TMSB4X, SRBD1, MIR197, OR10K1,
NR2C2AP, C17orf75, MFGE8, CIT, UBA2, ZNF615, PCDH17, HMGB2, MPDU1, IL1RAPL1, RCCD1, AFG2A, SPAG11A, USP40, UVRAG, SRSF12, DYNLL2, SIRT1, TMED4, G6PC3, ZNF775, IFT74, RNPS1, CYB5A, CDKN2AIP,
PRLHR, USP45, TANC1, ST6GALNAC4, TWNK, SNORD101, SNORD5, ADD1, ERI3, KDM4C, TYW3, OBP2B, SWAP70, TIRAP, SLC7A1, NUDT5, BAG5, ARHGEF3, CADPS2, BTBD6, ATP5IF1, ZMYND11, CHCHD3, PUM3, MNS1
